# 9hr clomipramine

Organism: Rattus norvegicus
Source: Enrichr library TG GATES 2020
Set type: genes differentially expressed in rat or human cells and tissues after a compound
Resource: https://toxico.nibiohn.go.jp/english/

Genes (38):
Adh1c, Adh4, Arl11, Asrgl1, Cavin3, Ccdc167, Ccser2, Cdc42ep3, Cep85, Cops9, Cpsf6, Cul2, Cyfip2, Dio1, Dzip3, Eif2ak1, Fabp2, Fabp4, Gldc, Jmjd1c, Klhl25, LOC102549942, Mgp, Mrps18c, Mtmr7,
Nsmce3, Pabpc1l2a, Pabpn1, Phldb2, Pnisr, Rbis, Rbm39, Slc2a5, Sorl1, Tent5c, Tmt1b, Ubd, Vav2
